Organism: Homo sapiens
Source: Enrichr library L1000 Kinase and GPCR Perturbations
Set type: genes differentially expressed after knockdown, knockout, mutation or overexpression of the named gene
Resource: https://clue.io/

Up-regulated or higher (300):
TOP6BL, TTLL5, SYNJ1, BTRC, CCT8L2, SYK, GAB1, ABHD18, CD1B, GABRG2, CD209, SHOX, ZXDB, CLCA1, TCFL5, CCDC7, CHML, KIR2DS4, PICALM, SENP5, VCX2, PQBP1, KIAA1549L, DRC9, SPDEF,
GIN1, RAP1GAP, LY6G6E, LARP6, PVT1, TJP3, SLC22A13, CEBPA, FRAS1, COQ7, DNAI4, GCC1, OGA, ST8SIA3, AKAP11, ZNF7, GRM5, LRTM1, NSUN3, PDE1B, EGFR, SMARCA2, XCR1, IL2RA, QTMAN,
IRF3, LOC157562, ZNF79, DSCR4, ZNF440, H2AC4, FTO, PEX5L, TBX4, ZBED4, CLDN16, DRD3, IFT74, TFB1M, CLEC16A, DCLRE1C, RPS2P45, ERCC4, RIOK3, NCS1, NOP16, MARK4, CAMK2A, SLC4A5, PHTF2,
RC3H2, TAF9, STAM2, KCNA1, C1QTNF1, GPR176, XPNPEP1, KIR2DL4, P2RY4, GDF10, PCSK2, ZNF518A, ACYP1, BICRA, PTK2B, ADAM10, KCTD17, SH2D3A, QRSL1, RPS6KA5, LINC03124, NOX3, GOT1, GFUS, ABL2,
STAG3L1, MTNR1A, NUDT3, BMP8B, RLBP1, N4BP2L2-IT2, THRB, NUDT9, ANXA2P1, CCT6B, RHOH, LTA4H, FNTA, UNC93B1, KCND1, FARP1, MED13L, MYOZ3, KLHL27, GRB10, LOC100131825, CHRNB4, LOC100506571, OCLM, PKDREJ,
IL25, ITGAV, SUGP2, MARCHF1, MYBPC3, PTAFR, CRYGB, HTR1E, VWA1, ERICH1, PILRB, GNB5, MON2, CYP46A1, C8ORF60, CGGBP1, TENT5A, HESX1, KLHL35, ATP6V1C1, KCNQ3, ZNF556, AXIN1, LRIG2, SIPA1L3,
CYRIA, IL1A, SNX1, KCNK13, COL13A1, CFHR4, CTDP1, TFIP11, HEATR3, FGFR4, ADAMTS12, LOC100505960, GOLGA6A, TAC3, MASP2, GPR45, CASS4, RGS14, GP6, NXPH4, VPS53, SPIN2A, COL11A1, EML2, MYO9A,
ST3GAL5, PHF3, H2AC6, PACS1, GIPR, MRPL35, MYO7B, FGF5, NFKB2, ADRB2, UBFD1, KLHL24, CHMP2B, CCIN, KCNAB1, ACTR2, KCNH1, COQ8B, FLJ20712, SCN8A, SLC18A3, WDR73, APOF, LDB3, CEBPD,
LUZP4, RMND1, ZNF75D, PCSK6, RRAS, TRIP11, CADM3, MAP3K4, CDC40, TPSD1, BAHCC1, MANBA, ADAMTS13, FASTKD2, H4C7, MOGAT2, KLKB1, VPS37A, PBOV1, FRMPD4, KRT75, OLR1, FAM153A, FOXO4, MIP,
RBMS2, SLC5A3, RNF24, ZBTB35, NEBL, CSGALNACT2, TLN2, CYRIB, C11orf68, PAK1, GPR21, BIRC2, BCAP29, SLC6A5, MATK, LDHC, MCF2L2, OR11A1, RARS2, CCDC106, SLC6A7, QPCTL, CYP4A22, MTARC1, POLR1HASP,
FLJ42627, KCNJ5, PCDH8, SNX16, RANBP17, ZNF250, MYL4, TBX2, SCAF11, WNT1, LOC729164, VGF, CHRNA6, PPP1R10, ATP8A2, GOLGB1, SNX19, GPR75, SBNO1, TMEM143, SARDH, ALDH1A3, EDA, DEPDC5, MYO1F,
CGRRF1, FOXD2, USP15, KCTD20, PPP4R4, GLI2, MAP3K14, ORC2, TAL1, SH3TC1, DAPP1, COBL, PCDH11Y, PAX3, IL1RAPL2, PLCB2, RHOQ, ADTRP, LOC100507424, SSTR3, FSHR, H2BC13, MEOX2, EDN3, TEX10

Down-regulated or lower (300):
TBC1D22B, THTPA, MRM1, LMBR1L, SLC25A20, SOX14, RPL32, TNPO2, RPS13, RAB14, RTEL1, MCM3AP, EFCAB6, STUB1, TBC1D10B, EXOSC2, NDUFB1, NUDT2, NSD1, AQP6, PHKG2, MATN1, H4C1, TRPC7, LMAN2,
NSD2, ATF6B, RPS6, MPZ, FRS3, RHO, AOC4P, PHB2, KLF12, METTL13, IQCC, SUPV3L1, GNAS, PKP4, ANP32CP, PLXNA1, SLC6A6, LCP1, PPP2CA, RARG, ABCA4, MAP4K2, RPLP1, KIF1C, OMP,
LOC220077, ILKAP, SH3BP2, RDH8, RPL22, OR10C1, CHD8, NAGLU, GCDH, CDC20, CSF1, NFS1, ADAMTS8, DNMT1, BORCS8, DERL2, BLVRA, YIF1B, GET3, TUFM, ALG12, KRT84, H2AP, TMPO, RPS25,
INCENP, TAPT1, PIN1P1, KLF11, COG2, RCC1L, CDKL5, ZNF532, EXOG, FOXA1, PRUNE1, POU6F1, BFSP2, CHRNG, CPTP, SOAT2, RNF40, TES, H3C1, AHR, BTBD2, ARPC5L, ZZEF1, SURF2, TMEM106C,
MARK3, RPS4X, OSBP, E2F8, HAPLN1, MAFK, G6PC1, COXFA4, RPN2, TRIB3, BRD7P3, ADAM18, SLAMF1, SLC16A5, TSNAX, MYH13, ACE, GPR137B, TUBA8, ESR1, SNAPC5, HADHA, ENOSF1, SENP3, LGI1,
NKX6-1, TOR1A, EPB41L1, SLC25A11, PCDHA9, COMMD4, SLC35B1, ZNF132, PPP1R3A, VAMP5, SCNN1A, SUZ12, NUDT13, VTI1B, PEX1, ANKS1A, NDUFA9, RUNX2, MYH2, TELO2, RECQL5, RPL19, MED28, FAM3A, RPLP0,
NDUFAB1, GNG11, NMRK2, NDC1, KIR3DL1, KLF3, SNHG20, MYF6, RAD17, PTGDR, PLEKHA5, KLHL4, LETMD1, RRAGA, TAF6, DCAF10, HGFAC, SLC1A7, MAPRE3, AKR7A2, H3C7, LOC100129250, RPS18, TMEM132A, CRYGC,
ZNF223, PRX, PDGFRA, RPL7A, PPP2R2B, PRM1, SLC5A4, NECTIN1, ANKRD27, IAPP, SCNN1D, ARHGEF11, MTSS2, MBL1P, LOC157627, RORA, LAD1, PARN, CELA2A, TOM1, POFUT2, FOXE3, ANO2, GNPDA1, TGFB1,
HDAC3, TPT1, TTC22, SCCPDH, PYGO1, INS, GIPC2, OSBPL10, PTTG3P, TMEM8B, TMEM156, HNRNPUL1, PANK4, SUMO1, HEMK1, PRKACA, PAPPA2, GLT8D1, NBEAL2, KCTD15, TOPBP1, TMEM109, TXLNGY, PNLIP, ABCD4,
USP27X, DRG2, SREBF2, CD3G, ASF1B, CKB, LILRP2, NHLH2, GORASP1, CYTH1, PLEKHM1, AMELY, CTRC, RPS27, RXRB, TEDAR, GRIK4, FBXW10B, ZNF442, FA2H, TONSL, ONECUT1, IPO9, PTPRA, TMEM97,
NCKIPSD, QRICH1, TRMT5, CENPS, ICMT, HMGN2, RAP1GDS1, ARL5A, FKBP15, SDR39U1, DHFR, WDR7, ATG9A, PLIN2, ITGB5, ENSA, UQCC1, ZBTB25, GUSB, IFT54, TSR3, CDR1, SS18L2, OCM2, DAZAP1,
FDPS, RAD54B, RPL23A, HOXC13, ULK4, FCN2, NPAS1, SEMA3G, PCSK7, RPS10, NRF1, RPL41, SSTR1, ULBP1, NUBP2, CAPN10, CPS1-IT1, GFER, VPS45, C12orf43, ATP5MG, GAS8-AS1, ALG8, RPL30, FAM186A

Gene set: PHKG2 knockdown 96h A375
